ZNF524
Homo sapiens, CM4AI KOLF21J CRISPRi Gene Perturbation Atlas, Harmonizome

Up-regulated genes (262):
ACKR5, ACR, ACSM2B, ADAM2, AHCTF1, AHCYL1, ANGPTL5, ANKRD30A, ANKRD63, ANO10, ANXA2R, ANXA7, APOBEC1, APOBEC4, APOC4, ARHGAP44, ARL9, ATF1, ATOH1, ATP6V1G1, BCL2L10, BEAN1, C1QL4, C2orf72, C9orf152,
CAPS, CBY2, CCDC38, CD101, CDC37L1, CDS2, CEP78, CFAP157, CFAP47, CGB2, CH25H, CHML, CHRNA1, CLDN12, CLDN34, CLEC4G, COX8C, COXFA4L3, CPHXL, CPPED1, CRYBA1, CRYGA, CSHL1, CT55, CTR9,
CTSK, CYP4A11, CYP4A22, DCST1, DPF2, DUXB, DYTN, EHF, EIF2S3B, ENTPD8, EOLA1, EVA1A, F2, F8A2, FADD, FAIM2, FAM228A, FAM81B, FATE1, FCAR, FCER1G, FCRLB, FDX2, FGD2, FLYWCH1,
FMO2, FOXS1, FYB1, GALNT15, GATA3, GBP3, GDNF, GGN, GK3, GLYATL3, GMPPA, GNG5B, GP1BA, GP1BB, GPR78, GREM1, GSTA1, GTF3C1, GUCY1A1, HARS2, HCRTR1, HEYL, HGSNAT, HLX, HPCAL4,
HPR, HSPB9, IFNE, IGSF6, IHO1, IL10RA, IL17REL, IL23R, IL4, IL6, IL9R, ILDR1, ITIH3, ITIH4, KCNA5, KCNK3, KCNK4, KCNK9, KCNS1, KHDC3L, KIF22, KIFC3, KLF1, KLF2, KLHDC1,
KLHL1, KLLN, KNG1, KRT20, LHX5, LHX6, LIMS4, LRRC10B, LRRK1, LRRN4CL, LYPD5, MAB21L2, MAEL, MAGEA1, MAGEA3, MEIS2, MEOX1, MGAT1, MGST2, MINDY3, MISP3, MLC1, MMP12, MMP3, MRPL30,
MSTO1, MT1A, MYF6, MYL10, MYOC, MYPN, NAA11, NAA60, NEUROG3, NIM1K, NLRP9, NMUR2, NPFFR1, NPIPA8, NTSR2, NUCKS1, NUP210, NUTM2A, NUTM2D, NYX, ODAD2, OLR1, OR2J2, OR52E4, P2RX5,
P2RY6, PAX8, PCDH12, PCDHGA2, PCDHGB2, PEAR1, PHOSPHO1, PIP5KL1, PKD1, PKDREJ, PLA1A, PLA2G12B, PLIN4, PRDM12, PSAPL1, PSCA, PSMC4, PTGFRN, PTPN12, PTPRC, PYHIN1, R3HDML, RAB7B, RBM42, REEP1,
RGPD8, RILPL1, RNF217, RRAD, RTL5, S100A12, S100A3, S100G, SAA4, SCG2, SCN3A, SELL, SELPLG, SEPTIN14, SERPINA12, SERPINA6, SGCZ, SLC22A9, SLC25A45, SLC26A7, SLC28A1, SLITRK1, SMIM45, SOWAHB, SPAG8,
SPAM1, SPATA2, SPATA31H1, SPDYE4, SPMIP11, SRD5A2, STEAP4, STX17, SYT3, TAFA3, TAS2R40, TBC1D26, TBPL2, TEKT5, TFPI, THBD, TM4SF20, TMEM200A, TNFRSF13C, TNNI1, TOMM20L, TRANK1, TREM2, TRIM17, TRMT13,
UNC45A, UQCC2, USH1G, WDR88, ZAP70, ZAR1L, ZBTB18, ZDHHC11B, ZMYM3, ZNF239, ZNF280D, ZNF474
